Gene set: GSE164494 1 V 2 ANGIOTENSIN II MOUSE
Species: Mus musculus
Database: Enrichr library RummaGEO DrugPerturbations 2025
Study: GSE164494
Set type: genes differentially expressed after treatment with a drug or compound
Resource: https://rummageo.com/

Up-regulated or higher (218):
Aak1, Abcb7, Abr, Adnp, Aff4, Akap10, Akap9, Alg10, Alkbh5, Alkbh8, Amer1, Ammecr1, Ankib1, Ankrd28, Ankrd50, Ap1ar, Ap1g1, Appl1, Arih1, Arl5a, Armc8, Asap1, Asb7, Atf7, Atp13a3,
Atp8a1, Atxn1l, Avl9, Bahcc1, Bbx, Bltp3b, Cacul1, Casp9, Cbx5, Ccdc50, Cd164, Cggbp1, Chm, Ckap5, Clasp1, Clcn3, Clcn5, Cltc, Crtc1, Crybg3, Cul3, Cul4b, Dennd4c, Dgcr2, Dhx36,
Dnajc16, Dnajc5, Dpp8, Eaf1, Edem3, Eea1, Efcab14, EIF2S3, Eif4g2, Epg5, Etnk1, Extl3, Fam168a, Fam91a1, Fam98b, Fan1, Fbf1, Fbxl20, Fgd5, Fhip2b, Ficd, Frs2, Gabpa, Gas2l3, Gcc2,
Gfpt1, Golga3, Gpalpp1, Gpr107, Gpr155, Gtf3c4, Haus2, Heatr3, Herc2, Ikbkg, Ikzf5, Inf2, Inpp1, Ipo11, Ipo7, Ipo8, Ireb2, Jade1, Kics2, Kif3b, Kpna4, Larp1, Lcorl, Lpgat1, Lrrc8b,
Lrrcc1, Ltn1, Magt1, Man1a2, Manea, Map3k4, Map3k7, Pcm1, Mecp2, Med14, Mef2d, Mia3, Mindy2, Mlec, Mlh3, Mrtfb, Msi2, Mtpn, Myo5a, Naa25, Ndst1, Nek7, Nhsl3, Nkap, Notch1,
Npat, Otud3, Otud7b, Pabpc5, Pacs2, Pdpk1, Pds5b, Pdzd8, Pggt1b, Phlpp2, Pik3c2a, Plekhg1, Pmepa1, Pphln1, Prrc2b, Prrg4, Ptch1, Purb, Qser1, R3hdm1, Rad54l2, Ralgapa1, Ranbp2, Rap2a, Rasa1,
Rbsn, Rgn, Rgp1, Rrm2b, Rtl6, Selenot, Senp2, Senp5, Sertad2, Setbp1, Skic3, Slc33a1, Slc35a3, Slc35e1, Slc39a10, Slc39a9, Snx13, Snx19, Sos1, Sos2, Stx16, Stxbp5, Styx, Syncrip, Syne3,
Synrg, Taf1, Tbc1d8b, Tet1, Tgfbrap1, Tlk1, Tlr3, Tmed8, Tmem170b, Tmem245, Tmem260, Tnks, Tnpo2, Tor1aip1, Trappc10, Trappc8, Trip11, Ube3a, Ube4a, Ubr1, Ubr5, Uprt, Usp32, Usp34, Usp9x,
Vps13d, Washc5, Wdr26, Wdr37, Wnk1, Xiap, Xpo7, Zbtb41, Zdhhc21, Zdhhc5, Zeb2, Zfp24, Zfp3, Zkscan1, Zmym4, ZNF395, ZNF839, Zyg11b

Down-regulated or lower (276):
Acp4 Adam18 Adam30 Adgrv1 Ankrd31 Ankrd33 Ankrd60 Anks4b Ano4 Ano9 Antxrl Dao Arid3c Atp13a4 Atp6v1c2 Avp Avpr1b Barx1 Bdnf Best2 Bhlhe23 Bicdl2 Bsx Cabp7 Capn8
Capstert Catsper1 Catsper4 Catsperd Cblc Cbln2 Ccdc178 Ccdc200 Ccdc33 Ccdc38 Ccer2 Ccnl2 Ccs Ces5a Cfap45 Cfap58 Cfap65 Chct1 Ciart Cirop Cldn3 Cldn6 Clk1 Clk4 Cnga3
Cpa6 Gip Czib Dbx1 Ddi2 Dgat2l6 Dipk1c Dlx4 Dnah11 Dnah9 Dnai3 Dnai7 Doc2a Dpep3 Dppa4 Drc11 Drc11l Dsg3 Dusp23 Egr4 Emx1 Enthd1 Erfl Erich5 Erich6
Erich6b Ern2 Evx1 Evx2 Exph5 Fbxo24 Fezf1 Fezf2 Fgf9 Flg Foxb1 Foxn4 Fra10ac1 Gabra2 Gcnt3 Gdpd4 Gjb3 Glipr1l2 Gmnc Gpx2 Grep1 Grm2 Grm5 Gsx2 Hapln2
Hes3 Hnrnph1 Hoxb1 Hoxc12 Hsd17b8 Htr1a Htr6 Igf2bp1 Iho1 Inava Ist1 Jmjd6 Jund Kcnk15 Klhdc7b Klhl1 Klk5 Klk7 Kpna7 Krt2 Krt24 L1td1 Ldhc Lhcgr Lhx5
Lrcol1 Lrfn5 Lrp2 Lrrc3c Lrrc43 Lrrc74a Lypd1 Lypd4 Lyzl6 Mboat4 Mcidas Mdk Mei1 Mep1a Metap1d Miox Mlph Mpg Mpp4 Mrgprd Mroh2b Mroh5 Ms4a12 Msantd2 Muc16
Mybphl Myh8 Myo15b Myo3a Naa11 Nanos2 Nek10 Neurod2 Nhlh1 Nkain3 Nkx2-2 Nlrp5 Noto Nox3 Nr0b2 Odad1 Odad2 Or10g6 Or10s1 Or10x1 Or13j1 Or14j1 Or1r1 Or2h2 Or4d6
Or4p4 Or4q3 Or51a7 Or51b4 Or51s1 Or52d1 Or5au1 Or6a2 Oscar Otoa Otol1 Otp Otx2 Ovol1 Ovol2 Oxct1 Padi6 Patl2 Pax2 Pax4 Pax6 Pax8 Pdhx Pla2g2f Plekhf1
Pnlip Pnliprp1 Pou4f2 Pou6f2 Prdm14 Prokr2 Prph2 Prr19 Psapl1 Psca Psmb11 Pth2r Ropn1 Rsrp1 Sall3 Scnn1g Septin4 Serpinb13 Shbg SI Six3 Slc13a1 Slc22a8 Slc26a3 Slc26a9
Slc28a1 Slc2a7 Slc39a5 Slc44a4 Slc46a2 Slc5a8 Slc6a20b Smco2 Sp8 Spaca7 Spata21 Spmap2 Spmap2l Spmip9 Spocd1 Srsf5 Styk1 Syce3 Taf7l Tcl1 Tektl1 Tfap2a Tfap2c Tfap2d Tgm6
Tmem217 Tmem275 Tmem89 Trim50 Triml2 Tsga13 Ttc14 Ttc21a Ttc24 Ttll10 Tulp1 Tunar Ubtfl1 Ucn3 Uncx Ush2a Vrk1 Vrtn Wdr64 Wdr72 Wfdc11 Wnt3a Wnt8b Yjefn3 Zic4
Zp3
